Ropivacaine (hydrochloride monohydrate)_BT-474
Homo sapiens, Harmonizome dataset Tahoe Therapeutics Tahoe 100M Perturbation Atlas

Ropivacaine (hydrochloride monohydrate) perturbation in BT-474 cell line (Tahoe Therapeutics)

Set type: drug perturbation
Association: gene-drug perturbation associations by differential expression of gene following drug perturbation
Measurement: gene expression by RNA-seq

Increased expression (100):
- ZMYND8 (zinc finger MYND-type containing 8)
- UBC (ubiquitin C)
- GAPDH (glyceraldehyde-3-phosphate dehydrogenase)
- RPL23 (ribosomal protein L23)
- RPS27A (ribosomal protein S27a)
- RPS3 (ribosomal protein S3)
- ENO1 (enolase 1)
- SET (SET nuclear proto-oncogene)
- NCOA3 (nuclear receptor coactivator 3)
- ACTG1 (actin gamma 1)
- ARL6IP1 (ARL6 interacting reticulophagy regulator 1)
- EEF2 (eukaryotic translation elongation factor 2)
- CTNNA1 (catenin alpha 1)
- INTS6 (integrator complex subunit 6)
- PPP6R3 (protein phosphatase 6 regulatory subunit 3)
- HNRNPA2B1 (heterogeneous nuclear ribonucleoprotein A2/B1)
- MCL1 (MCL1 apoptosis regulator, BCL2 family member)
- EIF4A2 (eukaryotic translation initiation factor 4A2)
- HSP90AB1 (heat shock protein 90 alpha family class B member 1)
- DNAJC5 (DnaJ heat shock protein family (Hsp40) member C5)
- RPL37A (ribosomal protein L37a)
- WSB1 (WD repeat and SOCS box containing 1)
- FBXL20 (F-box and leucine rich repeat protein 20)
- TPT1 (tumor protein, translationally-controlled 1)
- ARIH1 (ariadne RBR E3 ubiquitin protein ligase 1)
- CEP250 (centrosomal protein 250)
- TBL1XR1 (TBL1X/Y related 1)
- PITPNC1 (phosphatidylinositol transfer protein cytoplasmic 1)
- MLPH (melanophilin)
- LDHA (lactate dehydrogenase A)
- ANKRD36C (ankyrin repeat domain 36C)
- CDK12 (cyclin dependent kinase 12)
- PRRC2C (proline rich coiled-coil 2C)
- ACTN4 (actinin alpha 4)
- VMP1 (vacuole membrane protein 1)
- PTMA (prothymosin alpha)
- HNRNPC (heterogeneous nuclear ribonucleoprotein C)
- TMSB10 (thymosin beta 10)
- CCNY (cyclin Y)
- EIF3B (eukaryotic translation initiation factor 3 subunit B)
- NAP1L1 (nucleosome assembly protein 1 like 1)
- UBR5 (ubiquitin protein ligase E3 component n-recognin 5)
- YAP1 (Yes1 associated transcriptional regulator)
- NDRG1 (N-myc downstream regulated 1)
- PPP1R12A (protein phosphatase 1 regulatory subunit 12A)
- SMYD3 (SET and MYND domain containing 3)
- PRELID2 (PRELI domain containing 2)
- FNBP1L (formin binding protein 1 like)
- LUC7L3 (LUC7 like 3 pre-mRNA splicing factor)
- CTNND1 (catenin delta 1)
- NPM1 (nucleophosmin 1)
- PUM1 (pumilio RNA binding family member 1)
- RPS6KB1 (ribosomal protein S6 kinase B1)
- N4BP2L2 (NEDD4 binding protein 2 like 2)
- BAZ1A (bromodomain adjacent to zinc finger domain 1A)
- ADARB1 (adenosine deaminase RNA specific B1)
- TPM3 (tropomyosin 3)
- DTNA (dystrobrevin alpha)
- MARCHF6 (membrane associated ring-CH-type finger 6)
- GRB10 (growth factor receptor bound protein 10)
- DENND5A (DENN domain containing 5A)
- LASP1 (LIM and SH3 protein 1)
- CBFA2T2 (CBFA2/RUNX1 partner transcriptional co-repressor 2)
- RAB7A (RAB7A, member RAS oncogene family)
- SMC4 (structural maintenance of chromosomes 4)
- RERE (arginine-glutamic acid dipeptide repeats)
- RPS8 (ribosomal protein S8)
- RPL13A (ribosomal protein L13a)
- PTPRF (protein tyrosine phosphatase receptor type F)
- LIMCH1 (LIM and calponin homology domains 1)
- PDIA4 (protein disulfide isomerase family A member 4)
- KDM3A (lysine demethylase 3A)
- GBE1 (1,4-alpha-glucan branching enzyme 1)
- GIGYF2 (GRB10 interacting GYF protein 2)
- SEC31A (SEC31 homolog A, COPII component)
- PTK2 (protein tyrosine kinase 2)
- APP (amyloid beta precursor protein)
- DSCAM (DS cell adhesion molecule)
- YPEL2 (yippee like 2)
- KDM2A (lysine demethylase 2A)
- MYL6 (myosin light chain 6)
- VAPB (VAMP associated protein B and C)
- VIPR2 (vasoactive intestinal peptide receptor 2)
- ANKRD12 (ankyrin repeat domain 12)
- NUFIP2 (nuclear FMR1 interacting protein 2)
- JUN (Jun proto-oncogene, AP-1 transcription factor subunit)
- RPS12 (ribosomal protein S12)
- RNF10 (ring finger protein 10)
- EIF4G3 (eukaryotic translation initiation factor 4 gamma 3)
- LOC112694756 (uncharaterized LOC112694756)
- FAM219A (family with sequence similarity 219 member A)
- PPME1 (protein phosphatase methylesterase 1)
- STK4 (serine/threonine kinase 4)
- AGAP1 (ArfGAP with GTPase domain, ankyrin repeat and PH domain 1)
- CELF1 (CUGBP Elav-like family member 1)
- HSPA9 (heat shock protein family A (Hsp70) member 9)
- RPL9 (ribosomal protein L9)
- RBM39 (RNA binding motif protein 39)
- OGA (O-GlcNAcase)
- AP2B1 (adaptor related protein complex 2 subunit beta 1)

Decreased expression (100):
FTH1, HMGCS1, INPP4B, CATSPERB, TMSB4X, NEDD4L, S100A8, SERPINA3, IGFBP5, DYNLRB1, NTN4, MUC6, THSD4, TRPS1, RNF19A, ERBB2, CCND1, RARRES1, OSMR, LOC102724023, RPL19, EGR1, SRCIN1, FASN, ACACA,
MYO1B, YWHAB, KRT18, RAB22A, S100A9, KRT8, TENM2, GLCCI1, PBX1, DUSP16, GPRC5A, NCOA7, ITGA2, PHLDB2, ARHGAP32, CYP1B1, PPDPF, TRAPPC9, CD24, MDK, HLA-C, SLC38A1, FGB, DSTN, RPS6,
TRIO, ARHGAP29, TUBB, IL1RAPL2, ANK3, ACSS2, RIMS2, SHROOM3, RPL35A, NAMPT, ZNF91, CEACAM6, RESF1, NRP1, CLIP1, ALCAM, ST3GAL1, UBXN4, HS6ST3, SLC7A2, PLEC, KIAA1217, ASCC3, SPTSSB, NCAM2,
TP53INP2, LMAN1, TMEM123, AHR, S100A14, CALM1, TAPBP, HIF1A, ELOVL5, HLA-B, SEPTIN11, TNS3, CFB, NFKBIA, FADS2, PDIA3, ARID5B, IER2, MATR3, SOX4, ITCH, NR4A1, CASK, RPS6KA3, ERO1A
